Organism: Homo sapiens
Source: Enrichr library LINCS L1000 Chem Pert
Set type: genes differentially expressed after treatment with a drug or compound
Resource: https://clue.io/

Up-regulated or higher (68):
- CBLL1 (Cbl proto-oncogene like 1)
- PPP1R7 (protein phosphatase 1 regulatory subunit 7)
- LMO4 (LIM domain only 4)
- ZNF93 (zinc finger protein 93)
- AAK1 (AP2 associated kinase 1)
- CCKBR (cholecystokinin B receptor)
- IFNGR1 (interferon gamma receptor 1)
- ZNHIT1 (zinc finger HIT-type containing 1)
- IL6ST (interleukin 6 cytokine family signal transducer)
- SNCA (synuclein alpha)
- SGF29 (SAGA complex associated factor 29)
- CERS4 (ceramide synthase 4)
- ARHGAP26 (Rho GTPase activating protein 26)
- MAP2K2 (mitogen-activated protein kinase kinase 2)
- STX1A (syntaxin 1A)
- SRCAP (Snf2 related CREBBP activator protein)
- MTMR7 (myotubularin related protein 7)
- MEIS3P1 (Meis homeobox 3 pseudogene 1)
- HSPA1L (heat shock protein family A (Hsp70) member 1 like)
- ZPBP (zona pellucida binding protein)
- EPAS1 (endothelial PAS domain protein 1)
- POLR1HASP (POLR1H antisense, pseudogene)
- GABBR2 (gamma-aminobutyric acid type B receptor subunit 2)
- ITGA2B (integrin subunit alpha 2b)
- CCND2 (cyclin D2)
- RAD50 (RAD50 double strand break repair protein)
- TJAP1 (tight junction associated protein 1)
- ODR4 (odr-4 GPCR localization factor homolog)
- CAST (calpastatin)
- PIN1P1 (peptidylprolyl cis/trans isomerase, NIMA-interacting 1 pseudogene 1)
- GRIK1 (glutamate ionotropic receptor kainate type subunit 1)
- ARID1A (AT-rich interaction domain 1A)
- GNL3L (G protein nucleolar 3 like)
- DNMT1 (DNA methyltransferase 1)
- UBR7 (ubiquitin protein ligase E3 component n-recognin 7)
- USP22 (ubiquitin specific peptidase 22)
- AAGAB (alpha and gamma adaptin binding protein)
- CDK10 (cyclin dependent kinase 10)
- ITGB2 (integrin subunit beta 2)
- FBXO9 (F-box protein 9)
- CEP104 (centrosomal protein 104)
- LEPR (leptin receptor)
- HTR5A (5-hydroxytryptamine receptor 5A)
- EFCAB11 (EF-hand calcium binding domain 11)
- BEND5 (BEN domain containing 5)
- NBR1 (NBR1 autophagy cargo receptor)
- ZRSR2 (zinc finger CCCH-type, RNA binding motif and serine/arginine rich 2)
- ENTREP3 (endosomal transmembrane epsin interactor 3)
- B4GALT1 (beta-1,4-galactosyltransferase 1)
- NR0B2 (nuclear receptor subfamily 0 group B member 2)
- SOX11 (SRY-box transcription factor 11)
- P4HA2 (prolyl 4-hydroxylase subunit alpha 2)
- KDM4B (lysine demethylase 4B)
- ECEL1 (endothelin converting enzyme like 1)
- KCNJ12 (potassium inwardly rectifying channel subfamily J member 12)
- GPAA1 (glycosylphosphatidylinositol anchor attachment 1)
- COPZ1 (coat protein complex I subunit zeta 1)
- BAD (BCL2 associated agonist of cell death)
- NR0B1 (nuclear receptor subfamily 0 group B member 1)
- PTPN21 (protein tyrosine phosphatase non-receptor type 21)
- ELF5 (E74 like ETS transcription factor 5)
- KRIT1 (KRIT1 ankyrin repeat containing)
- AP1S1 (adaptor related protein complex 1 subunit sigma 1)
- KCTD14 (potassium channel tetramerization domain containing 14)
- NRP2 (neuropilin 2)
- H2BC4 (H2B clustered histone 4)
- ACTL8 (actin like 8)
- EI24 (EI24 autophagy associated transmembrane protein)

Down-regulated or lower (40):
- GTF3A (general transcription factor IIIA)
- BRF2 (BRF2 general transcription factor IIIB subunit)
- PDIA6 (protein disulfide isomerase family A member 6)
- CNOT4 (CCR4-NOT transcription complex subunit 4)
- FLJ42627 (uncharacterized LOC645644)
- CDK16 (cyclin dependent kinase 16)
- ZSCAN2 (zinc finger and SCAN domain containing 2)
- NALF2 (NALCN channel auxiliary factor 2)
- BBX (BBX high mobility group box domain containing)
- ESR1 (estrogen receptor 1)
- NRSN2 (neurensin 2)
- IGFBP2 (insulin like growth factor binding protein 2)
- ZNF132 (zinc finger protein 132)
- FGF2 (fibroblast growth factor 2)
- ASAP3 (ArfGAP with SH3 domain, ankyrin repeat and PH domain 3)
- CTRL (chymotrypsin like)
- IGFBP1 (insulin like growth factor binding protein 1)
- DUSP3 (dual specificity phosphatase 3)
- CYLC1 (cylicin 1)
- FAM117A (family with sequence similarity 117 member A)
- RADX (RPA1 related single stranded DNA binding protein, X-linked)
- PREPL (prolyl endopeptidase like)
- RETREG2 (reticulophagy regulator family member 2)
- CACNB1 (calcium voltage-gated channel auxiliary subunit beta 1)
- MYL9 (myosin light chain 9)
- ADCK2 (aarF domain containing kinase 2)
- CAMSAP1 (calmodulin regulated spectrin associated protein 1)
- ACSBG1 (acyl-CoA synthetase bubblegum family member 1)
- MTCL1 (microtubule crosslinking factor 1)
- HCG4B (HLA complex group 4B)
- CLTCL1 (clathrin heavy chain like 1)
- KRT31 (keratin 31)
- CALR (calreticulin)
- CES3 (carboxylesterase 3)
- ACOX1 (acyl-CoA oxidase 1)
- LSR (lipolysis stimulated lipoprotein receptor)
- CEACAM5 (CEA cell adhesion molecule 5)
- TM9SF3 (transmembrane 9 superfamily member 3)
- ADRB3 (adrenoceptor beta 3)
- RUVBL1 (RuvB like AAA ATPase 1)

Set: CPC009 PC3 24H-BRD-A75301702-10.0
